Bendamustine_A-172
Homo sapiens, Harmonizome dataset Tahoe Therapeutics Tahoe 100M Perturbation Atlas

Bendamustine perturbation in A-172 cell line (Tahoe Therapeutics)

Set type: drug perturbation
Association: gene-drug perturbation associations by differential expression of gene following drug perturbation
Measurement: gene expression by RNA-seq

Increased expression (100):
ADAMTS6, POTEF, CDH13, FN1, ABI3BP, DIRAS3, KCNQ5, HSP90AA1, SUCNR1, SORBS2, EGFR, IFIT2, PLXNA2, LRRC17, ZC3HAV1, SAMD9, ZFP36L1, CACNA2D3, FLT1, OASL, IGF2BP2, MACF1, TIMP3, RAD51B, EIF4G1,
BZW1, PMAIP1, DGKG, KRT81, IMMP2L, SYNE1, GJA1, MAP1B, FNDC3A, USP9X, HNRNPR, CDK8, EFNA5, KDM6A, SLC39A11, VEGFC, B4GALT5, TOX, MAML2, ST3GAL6, TNS3, AP2M1, SMC1A, ADARB1, E2F7,
FOSL1, ANKRD30B, SPDL1, FRMD6, UBE3B, DCLK2, BCLAF1, SLCO1B3-SLCO1B7, THSD4, XRRA1, AIG1, PDE10A, PDE4D, RRM2, IPO7, CLMP, DNAJC9, RPL3, OPHN1, LAMC2, PAPSS2, CDK11B, SLK, CKAP2L, AMPH,
FGF13, GADD45B, SH3RF3, PGAM4, PRKD1, EIF4H, RBM17, IL7R, CEBPG, CCBE1, TENT5A, IRF2BPL, ANKRD1, LNPK, IFIT3, PGRMC2, BAG6, SRSF4, ATP1A4, PSMD14, DOCK3, HDGFL3, FBXO7, SPON2, MSI2

Decreased expression (100):
GAPDH, TMSB10, VIM, UBC, HSPA5, MT2A, AHNAK, SPARC, LOX, SERPINE1, COL3A1, DLG1, CD44, NDRG1, AKAP12, KCNMA1, ANXA2, HSP90B1, CD99, SCD, LMNA, FLNB, LOXL2, HLA-B, FBN1,
PTMA, MARCKS, B2M, DCBLD2, S100A6, FNDC3B, CANX, S100A10, IQGAP1, SQSTM1, COL5A2, APP, OGA, PKM, CSTB, LOC112694756, PLAT, COL1A2, EEF2, ARL6IP1, FBXL7, NAV2, RPS27A, SPTBN1, STC1,
CALR, RHOBTB3, SLC25A37, AKT3, HDLBP, POLR2A, PRRC2C, P4HB, HIP1, RPL23, THBS2, SH3BP5, HLA-C, MYADM, NHS, AUTS2, RRBP1, TPT1, HLA-E, FLNA, ZBTB20, MT1X, RTN4, EIF1, ARHGEF10,
SOD2, P4HA2, IFITM3, ENO1, GNB4, LDHA, NUCKS1, GLG1, P4HA1, BACE2, ACTN4, PRELID2, NUFIP2, ITGB1, ARID4B, ASH1L, RPL28, DPYSL2, SRRM2, BNIP3L, TAGLN2, EIF4A1, PHLDA1, TMSB4X, TAOK1
